Organism: Homo sapiens
Source: Harmonizome dataset Carcinogenome Chemical Perturbation Carcinogenicity Signatures
Set type: small molecule perturbation
Association: gene-small molecule perturbation associations by differential expression of gene following small molecule perturbation
Measurement: gene expression by L1000 assay

Increased expression (20):
- AMDHD2 (amidohydrolase domain containing 2)
- FKBP14 (FKBP prolyl isomerase 14)
- WIF1 (Wnt inhibitory factor 1)
- KLHL21 (kelch like family member 21)
- PTGS2 (prostaglandin-endoperoxide synthase 2)
- ANO10 (anoctamin 10)
- MAPK9 (mitogen-activated protein kinase 9)
- KCTD5 (potassium channel tetramerization domain containing 5)
- MNAT1 (MNAT1 component of CDK activating kinase)
- HBB (hemoglobin subunit beta)
- METRN (meteorin, glial cell differentiation regulator)
- COL9A3 (collagen type IX alpha 3 chain)
- ZNF205 (zinc finger protein 205)
- CCNF (cyclin F)
- FBXO7 (F-box protein 7)
- NOL9 (nucleolar protein 9)
- MAT2B (methionine adenosyltransferase 2 non-catalytic beta subunit)
- TWSG1 (twisted gastrulation BMP signaling modulator 1)
- GTF2H4 (general transcription factor IIH subunit 4)
- LIPG (lipase G, endothelial type)

Decreased expression (26):
CCNB1, S100A8, KRT14, TXNDC9, PPP2R5E, UBE3C, ETFB, JMJD6, CRK, AKR7A2, HOXA5, ARID4B, SGK1, AKR7A3, GDF15, LINC02762, ACAA1, TUBA4A, ACADVL, SPRED2, MXRA7, SFT2D2, KRT20, ABCC8, ECHDC2,
SH2B3

Gene set: CRCGN017_MCF10A.WT.HP_24H:I14
trans-cinnamaldehyde 33.6 um perturbation at 24 h in MCF10A.WT.HP (Carcinogenome)
